BTK CPC016 SKB 24H:BRD-A30655177-001-06-6:10
Homo sapiens, KEA3, L1000FWD kinase drug targets library

Content: genes that change under drugs that target the kinase (L1000)

Genes (451):
CLDND1, FCGR2B, KDM5D, HOXA1, HSD17B12, TSPAN13, GRIA2, FXYD3, TNC, MICB, PLAC8, PSAP, RARRES1, MYBPC1, TMOD1, TNPO1, NAMPT, OSBPL8, INA, PSME1, KAT6B, BCL11B, SORL1, NOL3, AP1G2,
RNASE4, LY96, S100A6, H2BC5, CDCA4, LSS, STK26, PNN, CHMP4A, BLNK, PTGIS, AKR7A2, IGF1R, MTCL1, CD14, HOXB2, MTERF3, NELL2, ATP1B1, LAMA4, NOP10, MEIS2, NR2F2, PSPH, WDR7,
PLA2G2A, MXRA5, SCYL3, S100A7, GRN, ABAT, FCER1G, MFAP2, PROM1, SRSF7, RCAN1, MAGEA6, USP13, ANK3, ALG5, COL6A2, DHCR7, SRC, RAB11FIP2, PENK, LAPTM5, H2AC6, PMEL, CARHSP1, PRNP,
TUFT1, SLC27A2, S100A2, FCGR2A, IFITM1, PLEKHJ1, SOX10, ENPP1, CHI3L2, TXNL1, HRH1, MAFF, TUBB4B, NAP1L3, ABTB2, ABLIM1, RGS16, KRT17, SYNJ2, CEBPA, KLHDC8A, TOR1A, FABP3, PEG3, KCNJ16,
LDLR, ENTPD1, PCOLCE2, SULF1, HMGCS1, TIMM13, OLFM1, LAT2, UQCR11, PPP2R3C, NVL, CLEC11A, MICU2, CA2, GLUL, SCGB2A1, NDUFC2, NSDHL, PRSS2, AURKB, RFTN1, COL7A1, SLC25A13, BIRC3, CALR,
SOX17, NDUFB7, MS4A6A, TPD52L2, EMC3, H4C11, TAF10, ZBTB18, KCNS3, MT1M, RIPOR2, SIVA1, MTDH, TMEM70, DENND1B, NEFL, RPS4Y1, IFITM2, ABCC4, FGF9, PAN2, CAVIN1, ROCK2, BCL6, NCK2,
ASPN, ZNF107, ZDHHC11, BSG, APOBEC3G, DYNLT3, ACAT2, LY6E, YME1L1, PLAAT3, CD163, CCNB1, AP2B1, PAPPA, TMEM158, AMIGO2, HCK, IGLV3-19, CCR7, ATP2A3, HOPX, ZNF652, H4C3, BCHE, VNN1,
ABL1, FIS1, PCLO, MFSD1, GPX1, TFPI2, MAGEA3, PPIC, LST1, LAMP3, RPL37A, GPRC5A, FLG, FADS1, CTBP2, GTPBP8, TXNDC9, TPBG, RFX5, DICER1, ARPP19, LXN, MN1, SYT1, POMP,
ABCG1, MYCN, SCGB1D2, HMGB3, NBL1, CDC42EP4, PDLIM5, FDPS, PRAME, NUP58, ITPR3, C3, FADS2, EPS8L2, DCT, MXI1, SYNE2, ADM, ACSL3, DKK1, LEPROT, NRIP1, AGR2, AIF1, DDB2,
CXCL11, CYP1B1, AZGP1, VPS4B, DUSP2, HES1, DCTD, LY75, CD69, HIC2, CDH3, ZC3H15, GLRX5, IDI1, ATP5MF, UBE3A, ADI1, NPR3, GALT, ZFP36L2, AREG, TTF2, ABCA8, PLPBP, QPRT,
GHR, PYCARD, MSRB2, ZNF12, BRINP3, HLA-DQA1, ARG1, TRAPPC2L, PPFIBP1, TIMM22, HMGA1, LPAR6, MAPT, PIEZO2, FLT1, INHBE, DNAJC12, C1QB, FCGBP, EGR1, ACTN1, RNASE1, MAFB, CALML3, CDH5,
SRP72, EGFR, FSCN1, CKLF, TMSB15A, CYFIP2, MT1F, CYP51A1, MGP, FAM149A, KPNA3, UFM1, PALLD, IGSF3, MAP3K14, COX5B, SELL, MKNK2, C1R, TFF3, DCK, RUFY3, UBAC1, QPCT, XPNPEP1,
IRS2, CHPT1, RPL26L1, CD59, CHRDL1, PUDP, CFDP1, PRDX2, CD93, SAT1, TFRC, DHDDS, TIMM8B, APOD, PNPLA4, CTDSPL2, SLC6A8, SOX9, GMFG, C1QA, UQCRQ, CDC42BPA, PTHLH, EIF5A, DLK1,
A2M, NDUFA13, RUNX3, RNF167, PRKACB, SOD2, DUSP5, CCDC47, RAP2A, PECAM1, KRT5, MLANA, ENO2, NKX2-2, MED13, RBP4, NR2F1, CXCL1, RAPGEF5, FCGR1BP, TTF1, TMEM176B, EZR, HK2, TFAP2B,
IGHM, IFITM3, VEGFA, MAOA, IGFBP1, ICAM1, ECPAS, S100A9, UPK1B, MS4A4A, EBP, RNF139, SAXO6, PTCH1, FILIP1L, TSPAN12, GADD45B, DEGS1, TNFAIP8, SPARCL1, KLF6, BCAT1, PPP1R12B, VGLL4, ITFG1,
GPC4, CNN3, SLC35A3, CELF2, MAP4K4, FOLR1, SPON2, CAPZB, PIK3R1, PLXNC1, RCBTB2, NAP1L2, RIPK4, ADD3, VAPA, MSMO1, LSM5, EIF1AY, SLC35A5, TYROBP, ANG, TAX1BP3, POLR2I, POLR2E, ASS1,
RNF130, SERPINB3, C1S, DDX3Y, PLN, PKP1, SLC16A3, VSIG4, LGALS1, TAGLN, LIG1, EEF1A2, IGFBP5, SERF2, ANGPTL2, RABGAP1L, XIST, AKAP12, PRSS3, CTTN, SQLE, ITM2A, FGFR3, AMMECR1, TUSC3,
NDUFA8, SCD, RAD23B, DCUN1D4, BLVRB, XYLT1, RETREG1, IDO1, ZNF91, DCN, PDLIM1, COL9A2, JCAD, ZDHHC6, PDE4DIP, MMP11, IGF2BP3, PLEKHB1, FABP7, TYRP1, ELANE, MRPL57, CASP1, JPT1, AK1,
PAX5
